Organism: Homo sapiens
Source: Enrichr library LINCS L1000 Chem Pert
Set type: genes differentially expressed after treatment with a drug or compound
Resource: https://clue.io/

Up-regulated or higher (33):
- ANXA10 (annexin A10)
- ANXA3 (annexin A3)
- AP2M1 (adaptor related protein complex 2 subunit mu 1)
- CD44 (CD44 molecule (IN blood group))
- CDKN2A (cyclin dependent kinase inhibitor 2A)
- CEACAM6 (CEA cell adhesion molecule 6)
- COL1A1 (collagen type I alpha 1 chain)
- DEFA4 (defensin alpha 4)
- EBP (EBP cholestenol delta-isomerase)
- EIF5A (eukaryotic translation initiation factor 5A)
- FGFR3 (fibroblast growth factor receptor 3)
- FOS (Fos proto-oncogene, AP-1 transcription factor subunit)
- HP (haptoglobin)
- KRT14 (keratin 14)
- KRT17 (keratin 17)
- LTF (lactotransferrin)
- MAGEA12 (MAGE family member A12)
- MAGEA3 (MAGE family member A3)
- MAGEA6 (MAGE family member A6)
- NNMT (nicotinamide N-methyltransferase)
- NPR3 (natriuretic peptide receptor 3)
- OXA1L (OXA1L mitochondrial inner membrane insertase)
- PAWR (pro-apoptotic WT1 regulator)
- PROM1 (prominin 1)
- RBM34 (RNA binding motif protein 34)
- S100A12 (S100 calcium binding protein A12)
- S100A2 (S100 calcium binding protein A2)
- SERINC3 (serine incorporator 3)
- SERPINE2 (serpin family E member 2)
- SLC16A3 (solute carrier family 16 member 3)
- SLPI (secretory leukocyte peptidase inhibitor)
- TACSTD2 (tumor associated calcium signal transducer 2)
- VCAN (versican)

Down-regulated or lower (64):
ABCA1 ADAMDEC1 ADH1B AGR2 AKR1C1 AKR1C2 ALDH3A1 ASPH ATP1A2 ATP2B1 BTG1 C14orf132 C1R C1S CCN5 CDO1 CELF2 CFD CHRDL1 COL14A1 CTSZ CXCL12 CXCR4 DERA EMP1
EPB41L3 F13A1 FABP1 FCGBP GPC3 HLA-DRA HPGD ITPR2 MAF MAN1A1 MDK MYLK NDRG1 NR3C1 P2RY14 PCP4 PDGFRA PER2 PLA2G2A PLPP1 PRDX6 PTGDS ROBO1 RUBCNL SERINC5
SERPINF1 SORBS1 SRPX SSPN STAP2 SYBU TCIM TCL1A TGIF1 TSPAN7 TSPAN8 UCHL1 UGDH UGT2B17

Gene list: LJP006 A549 24H-PF-562271-1.11
